lobelanidine-5080
Homo sapiens, Harmonizome dataset CMAP Signatures of Differentially Expressed Genes for Small Molecules

Set type: small molecule perturbation
Association: gene-small molecule associations by differential expression of gene following small molecule perturbation
Measurement: gene expression by microarray

Increased expression (100):
ADAM3A, AGT, AIPL1, ALDH6A1, APOBEC3F, AQP4, AVPR1A, BARX1, CABP1, CACNG1, CADM3, CCND2, CD244, CD6, CDHR5, CELA2A, CHN2, CLEC10A, CLEC4A, CLEC7A, CPN2, CRYGC, DAZL, DCSTAMP, DHX34,
DIAPH2-AS1, DRD1, ENPEP, EPHA1, EPO, EPS8L3, FBXO21, FGB, GAS2L1, GCGR, GFER, GP2, GPR68, GYPB, GZMK, GZMM, HAND1, HLA-DPA1, HPS1, HPSE2, IL33R, IMPG1, IRAG2, IRAK3, KCNJ1,
KIR2DS1, LEFTY2, LGALS4, LILRB3, LINC00652, LRRN3, MDFI, MRAS, MTCL2, MTSS2, NDUFB7, NEUROD1, NOP16, NPPB, NPR1, NR4A1, OMD, PALM, PAX2, PCDHB17P, PODNL1, PSG9, RBMY2FP, RGR, RGS11,
RGS12, RNF122, RPL7, RYR2, SLC44A1, SLC9A3, SORBS2, SRD5A2, SRSF7, ST6GAL1, SUSD5, TFAP2B, THRA, TPTE, TRAPPC9, TRIM29, TSPAN7, TUBA4B, UBE3A, UBXN1, UGT2B17, UST, VAV2, WHRN, ZC3H7B

Decreased expression (98):
- ADAMTS3 (ADAM metallopeptidase with thrombospondin type 1 motif 3)
- ADGRG2 (adhesion G protein-coupled receptor G2)
- AK5 (adenylate kinase 5)
- ALDH4A1 (aldehyde dehydrogenase 4 family member A1)
- ARHGAP45 (Rho GTPase activating protein 45)
- B4GALNT1 (beta-1,4-N-acetyl-galactosaminyltransferase 1)
- BACH2 (BACH transcriptional regulator 2)
- CATSPERZ (catsper channel auxiliary subunit zeta)
- CEP85 (centrosomal protein 85)
- CFAP69 (cilia and flagella associated protein 69)
- CINP (cyclin dependent kinase 2 interacting protein)
- CLDN15 (claudin 15)
- CLK1 (CDC like kinase 1)
- CLN8 (CLN8 transmembrane ER and ERGIC protein)
- CPNE7 (copine 7)
- CSRNP3 (cysteine and serine rich nuclear protein 3)
- DNAL4 (dynein axonemal light chain 4)
- EDIL3 (EGF like and discoidin domains 3)
- EFNA3 (ephrin A3)
- EHD3 (EH domain containing 3)
- EHHADH (enoyl-CoA hydratase and 3-hydroxyacyl CoA dehydrogenase)
- EPHB3 (EPH receptor B3)
- ERCC5 (ERCC excision repair 5, endonuclease)
- FAM114A2 (family with sequence similarity 114 member A2)
- FAT4 (FAT atypical cadherin 4)
- FLCN (folliculin)
- FPGS (folylpolyglutamate synthase)
- FRS3 (fibroblast growth factor receptor substrate 3)
- GID4 (GID complex subunit 4 homolog)
- GTF3C5 (general transcription factor IIIC subunit 5)
- GUSBP3 (GUSB pseudogene 3)
- H2AJ (H2A.J histone)
- HDAC7 (histone deacetylase 7)
- HNRNPA3P1 (heterogeneous nuclear ribonucleoprotein A3 pseudogene 1)
- HOOK1 (hook microtubule tethering protein 1)
- IL17RA (interleukin 17 receptor A)
- INPP5B (inositol polyphosphate-5-phosphatase B)
- IPPK (inositol-pentakisphosphate 2-kinase)
- KIAA0753 (KIAA0753)
- LMO7 (LIM domain 7)
- LOC100286895 (cell division cycle 27 homolog pseudogene)
- LRRC37A4P (leucine rich repeat containing 37 member A4, pseudogene)
- LRRC61 (leucine rich repeat containing 61)
- LZTS3 (leucine zipper tumor suppressor family member 3)
- METTL4 (methyltransferase 4, N6-adenosine)
- MICAL3 (microtubule associated monooxygenase, calponin and LIM domain containing 3)
- MITF (melanocyte inducing transcription factor)
- MORC3 (MORC family CW-type zinc finger 3)
- MTA2 (metastasis associated 1 family member 2)
- MX1 (MX dynamin like GTPase 1)
- MYH9 (myosin heavy chain 9)
- NFKBIL1 (NFKB inhibitor like 1)
- NME5 (NME/NM23 family member 5)
- NOD1 (nucleotide binding oligomerization domain containing 1)
- NOTCH1 (notch receptor 1)
- NUDT13 (nudix hydrolase 13)
- PARD6A (par-6 family cell polarity regulator alpha)
- PCYT2 (phosphate cytidylyltransferase 2, ethanolamine)
- PDZD2 (PDZ domain containing 2)
- PIM2 (Pim-2 proto-oncogene, serine/threonine kinase)
- PLD3 (phospholipase D family member 3)
- POLR1F (RNA polymerase I subunit F)
- PRR4 (proline rich 4)
- PTK6 (protein tyrosine kinase 6)
- PWAR5 (Prader Willi/Angelman region RNA 5)
- QSER1 (glutamine and serine rich 1)
- RAB11FIP1 (RAB11 family interacting protein 1)
- RCBTB2 (RCC1 and BTB domain containing protein 2)
- RPL23AP32 (ribosomal protein L23a pseudogene 32)
- S100A3 (S100 calcium binding protein A3)
- SCG5 (secretogranin V)
- SCN8A (sodium voltage-gated channel alpha subunit 8)
- SETBP1 (SET binding protein 1)
- SH2D2A (SH2 domain containing 2A)
- SLC12A9 (solute carrier family 12 member 9)
- SLC39A7 (solute carrier family 39 member 7)
- SLC3A1 (solute carrier family 3 member 1)
- SMARCD3 (SWI/SNF related BAF chromatin remodeling complex subunit D3)
- SNIP1 (Smad nuclear interacting protein 1)
- SPEG (striated muscle enriched protein kinase)
- STEEP1 (STING1 ER exit protein 1)
- SUV39H2 (SUV39H2 histone lysine methyltransferase)
- SYNE3 (spectrin repeat containing nuclear envelope family member 3)
- TM6SF1 (transmembrane 6 superfamily member 1)
- TMEM127 (transmembrane protein 127)
- TMEM268 (transmembrane protein 268)
- TRIM45 (tripartite motif containing 45)
- TRPM4 (transient receptor potential cation channel subfamily M member 4)
- TSC22D4 (TSC22 domain family member 4)
- TUT1 (terminal uridylyl transferase 1, U6 snRNA-specific)
- VSIG10 (V-set and immunoglobulin domain containing 10)
- ZBTB48 (zinc finger and BTB domain containing 48)
- ZMAT5 (zinc finger matrin-type 5)
- ZNF350 (zinc finger protein 350)
- ZNF37BP (zinc finger protein 37B, pseudogene)
- ZNF668 (zinc finger protein 668)
- ZNF767P (zinc finger family member 767, pseudogene)
- ZXDC (ZXD family zinc finger C)
